Organism: Homo sapiens
Source: Harmonizome dataset LINCS L1000 CMAP Signatures of Differentially Expressed Genes for Small Molecules
Set type: small molecule perturbation
Association: gene-small molecule associations by differential expression of gene following small molecule perturbation
Measurement: gene expression by L1000 assay

Increased expression (55):
1060P11.3, ACKR3, AKR1C1, AKR1C2, ASNS, CHI3L1, CLU, COXFA4L2, CPE, CRYAB, CSRP2, CXCL14, DDIT4, DEPP1, DNAJB2, EPHB2, FBLN1, FBLN2, FLRT2, FRZB, GADD45B, GPNMB, HLA-DQA1, HLA-DQB1, ID2,
IGKC, IGL, ITGBL1, ITM2A, KLF4, KRT17, NEAT1, NEBL, NEDD9, NFATC3, NFIL3, NTRK2, NUAK1, NUPR1, PDGFD, PIR, PLS3, PPP1R3C, PSAT1, PTGDS, RBP1, RELN, RSRP1, ST3GAL5, TFF3,
TMT1A, TSC22D3, TSPYL5, UCHL1, XBP1

Decreased expression (50):
PHLDA1 TOP1 MYC FOSL1 MALL NR2F6 EREG HAS2 RNF128 PHLDA2 DUSP5 LDLR VCAN PRKCD G0S2 DLC1 STC1 ANPEP SLC2A3 SFRP1 MAFF H4C3 DUSP6 PNP HMGA2
PTGS2 TMEM158 PROM1 HS3ST1 SERPINB1 CXCL8 FERMT1 TFPI2 CLC TGFA F2RL1 MME HBEGF CHGB SRPX UAP1 DUSP4 RRM2 AREG SMURF2 IL1B CCNE2 SERPINB2 CDCP1 IER3

Gene set: BRD-A58767537_afatinib_HME1_3_h_3.33_um
